MGS1333 Murine male age10to12w gastroc v brain GSE9954
Mus musculus, Enrichr library SysMyo Muscle Gene Sets

Study: GSE9954
Set type: genes differentially expressed in disease samples or models against controls
Resource: http://sys-myo.rhcloud.com/

Up-regulated or higher (108):
Mylk4, Acta1, Abcb4, Cacng1, Asb5, Macrod1, Popdc1, Dhrs7c, Nrap, Asb2, Cand2, Mb, Txlnb, Actn3, Mapkapk3, Synpo2l, Asb11, Myf6, Sar1b, Rpl3l, Apobec2, Bag3, Hk2, Lpl, Tcap,
Tnnt3, Fitm1, Srl, Myh2, Itgb1bp2, Mss51, Unc45b, Cmya5, Ms4a4d, Tnni2, Asb14, Pfkm, Myh1, Hspb6, Ybx3, Myh4, Cox7a1, Cfl2, Pygm, Mypn, Tnnc2, Rtn2, Obscn, Actn2, Myot,
Casq1, Slc2a4, Des, Ca3, Clic5, Atp2a1, Ak1, Myom2, Tbx15, Trdn, Gm11716, Bin1, Procr, Ppp1r27, Ttn, Trim54, Mylpf, Lmod2, Svil, Hjv, Mybpc2, Ccl11, Phka1, Cd55, Parp3,
Art3, Fabp4, C3, Pdlim3, Ryr1, Klhl41, Myoz2, Tpm2, Cox6a2, 2310002L09Rik, Neb, Mybpc1, Dnase1l1, Eno3, Lmod3, Ckm, Trim63, Actc1, Smtnl2, H19, Smpx, Lrrc2, Tmod4, Sh3bgr, Six1,
Fsd2, Cd36, Pfkfb1, Ckmt2, Ugp2, Lrrc39, Ldb3, Ampd1
